# CHRM1 knockdown 96h HT29

Organism: Homo sapiens
Source: Enrichr library L1000 Kinase and GPCR Perturbations
Set type: genes differentially expressed after knockdown, knockout, mutation or overexpression of the named gene
Resource: https://clue.io/

Up-regulated or higher (300):
FABP3 SLC30A1 FOXO3 SLC6A9 RRP9 GNB1L C12orf43 PTPRS CACNA1F CYP11B2 GLP2R RAB5IF H3-3B THOC6 MTHFD2 TUBB4A POFUT2 TAF6L HOXB5 IGHA1 FSCN2 SSX3 DLEU1 HEXA-AS1 SYNDIG1
SLC2A8 MAGEC2 BRS3 RPS23 MTHFD2L CNOT9 PYGO1 XAB2 RPS12 SPO11 PPP1R2C TAF7L RREB1 PDE7B SOX30 RGS12 GP5 LIN37 ELSPBP1 NELFA TRPV5 URB1 TTC21B RAB6B SLC6A2
MYEF2 IFT52 FBLN2 FERRY3 ZNF771 SEPTIN2 DUSP9 PCDHA10 SLC9A2 PPRC1 CTAG2 PRKAG2 ALPI DUX4L8 RABL6 TRPC7 SPACA1 ITPKA NGDN ZNF473 SOX21 THUMPD1 RPL41 EHMT1 CDK7
CEBPE A2M HLA-DOB FAM204A ATP6V0A4 RPS20 EGF SIX5 POU3F3 MTA2 GRIN1 DCAF15 LIMA1 NT5DC3 CCR8 RPL39 HCN2 ZNF174 SPAG11A ZNF205-AS1 PDLIM5 CPSF6 RAB40AL FKBPL ATIC
IRGC CFHR5 CORO1B LETM1 NXPH4 FAM13C NOL10 PURG TUBB6 RING1 NAALADL1 CCDC7 FGF22 PIWIL1 YLPM1 SEC23IP ATXN7L1 PLEKHA2 H4C7 LARS2 CDY1 AKAP4 RACK1 IL15 SNX15
CHRNG KCNB1 EEF1A1 AP4E1 TONSL VCX2 RORB TSC22D3 PDX1 ADGRB1 SEPTIN8 PSMF1 HHLA2 FARSA OR7E19P HRH4 VPS35L PPIA CLDN9 TMEM242 DHX34 TSKS XPNPEP2 PDCD4 MR1
ZNF350 MEF2D SNTB2 MIA2 ZKSCAN5 SLC22A17 PDCD2 AFF3 EMX1 NGB XYLB MICAL3 AGTR2 YBX3 TREH HOXD9 MAPK8IP1 GML ARHGAP19 GFER ASMTL-AS1 MROH9 ABHD14A WFDC8 OPRD1
PTGDR2 CAPN11 CIAO1 LSM3 SLC26A2 PSMB1 VPS72 CORO1C RNF138 C22orf31 PARG ZNF446 CD22 MCF2L2 VPS53 PPP2R5A LILRA3 PIN1P1 SHH MLNR THAP9 ZC3HAV1 CROCC ZC3H3 ZNF324B
TUBB7P OR10C1 ING2 CPVL GPR162 G3BP1 PARVB SEMA6B MTHFR ENOX2 TMEM33 DHRS7 GDF11 SLIT1 LDHA H4C6 IKZF5 BBS9 BTG3 PDE6A C16orf95 MTSS1 ELL STXBP5L DENND2D
RPL24 CAMK1D ADGRF1 SYNE3 CDYL AMELX HIC1 RGR BBOF1 EFL1 SLC26A1 MUSK HTR7 SHANK1 CEP290 CEP131 LOC51145 KRT9 PNMA3 DOP1B MTO1 SENP7 HDLBP KIF2A AGAP2
ASIC1 KIF25-AS1 RABEP2 PRKG2 CIRSR WIZ TCP11 HS3ST3B1 KCNK10 NRF1 KNL1 MAGEB4 SMR3B SSTR1 SLC26A3 ACSL3 PLPPR3 ALG5 GPC1 KCTD17 SHOX IQCH HTN1 RFPL3S RPS10
SIGLEC8 MMP17 FXYD7 RPL18 XPOT LRRC3 SLC25A10 MCRS1 NUDT13 TAF9B SSR4 DIMT1 OR7A5 WWOX KRT33B ITGB3BP CATSPERB GPR17 PBRM1 POMT2 GNL2 RNF126 CRYBA2 ADARB2 ABCC9

Down-regulated or lower (300):
ACADSB, ACAN, ADAM20, ADAM22, ADAM30, AGER, AGL, ALG12, ANK2, ANKS1B, ANO2, APPBP2, ARCN1, ARHGAP1, ARMCX4, ASPHD1, ASTN2, ATP7B, B3GALNT1, BAG1, BCAS4, BEST2, BICRAL, BLTP2, BSDC1,
C1orf116, CACNA1G, CALM1, CALM3, CARM1, CARTPT, CCDC87, CD180, CD36, CD4, CD48, CDH7, CDK9, CELA2A, CELF3, CFAP74, CFL1, CHAF1A, CIDEA, CMPK1, COL5A2, COL5A3, COLEC10, COQ8B, CPS1-IT1,
CRELD2, CRHBP, CSDC2, CSRP1, CTDNEP1, CTNNBIP1, CTRL, CTSC, CYB561, CYP27A1, DCK, DDRGK1, DEPDC1, DGCR8, DGKI, DHFR, DLG2, DNAJB12, DOLK, DPM2, DUSP26, DUSP3, DYNC2LI1, E2F1, ECHDC3,
EFCC1, EFHD2, EFR3B, EGFL7, ELK1, ELN, EN2, EPHA1, EPS15, ERN2, ETV7, EWSR1, EXOC1, FAAH, FAM66D, FAM89B, FGF12, FGF16, FGF23, FICD, FN1, FUBP1, FUT2, GABBR1, GAS2L1,
GATA3, GDAP2, GGA3, GHR, GLB1, GLRA2, GNB1, GNL3L, GPATCH2L, GPM6A, GPR176, GPR3, GPR37, GRIN2C, GRM1, GSK3A, GTF2E2, H2BC9, H6PD, HACD3, HAO1, HCCS, HERC3, HTR1A, HUS1,
IAPP, IBA57, IFIT1, IFIT2, IL1RAPL2, INO80D, IRAK1, IRS4, ITM2B, KCNE5, KIF21B, KIFBP, KLHL22, KLK14, KPTN, KRT1, LAP3, LBR, LCP1, LGALS13, LHFPL6, LILRA6, LIMK1, LOC100272228, LOC157627,
LOC730227, LPO, MAB21L1, MADD, MAP3K10, MAP3K5, MAP3K6, MAP7D1, MAPKAPK2, MAPKAPK5, MBD4, MCM6, MED17, MED8, MED9, MFN1, MGST3, MICAL2, MISP, MORF4L1, MOS, MRPL13, MRPL52, NCAPD3, NDUFA3,
NENF, NLE1, NOS3, NPAP1, OGFRL1, OR12D2, OR7E47P, OVOL2, P2RY4, PADI1, PALS2, PART1, PCNA, PDS5B, PEAK1, PEX26, PGAP2, PHF2, PHKA2, PHTF1, PIK3C3, PIP, PITX3, PLAC1, PLEK,
POGK, POLA1, POLR2B, POU2F1, PPP2R2D, PPP2R3B, PPP6R2, PPY2P, PRORP, PRRG2, PRSS50, PRSS53, PSMA1, PSMD5, PSMD7, RAB1B, RABEPK, RDH8, REG1B, RER1, RETREG3, RFNG, RGL2, RHOBTB1, RLN2,
RNF123, RNFT1, RPL27, RPS24, RPS3, RPS4X, RSU1, RUSF1, SALL2, SCNN1A, SEC31B, SEMA4A, SIK2, SLAMF7, SLC13A2, SLC22A13, SLC25A22, SLC39A1, SLC8A1, SMAD7, SMG6, SMYD3, SPDEF, SPTB, SRRM1,
SRSF10, STAU1, STEEP1, STX11, STX17, SUV39H1, TALDO1, TARDBP, TEP1, TES, TEX261, TGM2, THEM6, THRA, TMEM222, TMEM8B, TNR, TOGARAM1, TOP3B, TPM1, TPT1, TPT1P8, TRAC, TRAPPC3, TRAPPC9,
TRGV5, TRIB2, TRO, TRPM2, TSR2, TWIST1, UBP1, UFSP2, UGDH, USB1, VCPIP1, WDTC1, WNT2, WSB1, WSB2, YTHDF1, YWHAH, ZKSCAN4, ZKSCAN7, ZMYM1, ZNF257, ZNF264, ZNF550, ZNF609, ZNF623
